# CRCGN016_MCF10A.WT.HP_24H:G21

Organism: Homo sapiens
Source: Harmonizome dataset Carcinogenome Chemical Perturbation Carcinogenicity Signatures
Set type: small molecule perturbation
Association: gene-small molecule perturbation associations by differential expression of gene following small molecule perturbation
Measurement: gene expression by L1000 assay

2-amino-5-nitrothiazole 10.7 um perturbation at 24 h in MCF10A.WT.HP (Carcinogenome)

Increased expression (10):
CCL2, HMOX1, TBPL1, RELB, SRC, EVL, TCEAL4, ACAA1, IL32, DHRS2

Decreased expression (10):
CHMP4B, RPA3, MAPK13, RPS6KA1, FOS, ATF5, TIMP1, SLC7A5, TIMM17B, GDF15
